Organism: Homo sapiens
Source: Harmonizome dataset NIBR DRUG-seq U2OS MoA Box Gene Expression Profiles
Set type: drug perturbation
Association: gene-drug perturbation associations by differential expression of gene following drug perturbation
Measurement: gene expression by RNA-seq

Increased expression (7):
RPL32 PPDPF SHISA7 SEMA4A SNRPD2 TNNT1 ICAM1

Decreased expression (36):
- MDH1 (malate dehydrogenase 1)
- SDHC (succinate dehydrogenase complex subunit C)
- RCCD1 (RCC1 domain containing 1)
- JPT1 (Jupiter microtubule associated homolog 1)
- SYF2 (SYF2 pre-mRNA splicing factor)
- COX14 (cytochrome c oxidase assembly factor COX14)
- TRIAP1 (TP53 regulated inhibitor of apoptosis 1)
- EIF3A (eukaryotic translation initiation factor 3 subunit A)
- YBX1 (Y-box binding protein 1)
- MYL12B (myosin light chain 12B)
- ULK1 (unc-51 like autophagy activating kinase 1)
- NDUFB11 (NADH:ubiquinone oxidoreductase subunit B11)
- CABLES2 (Cdk5 and Abl enzyme substrate 2)
- RPS3A (ribosomal protein S3A)
- CCDC6 (coiled-coil domain containing 6)
- RYK (receptor like tyrosine kinase)
- CCT5 (chaperonin containing TCP1 subunit 5)
- TMSB10 (thymosin beta 10)
- UBE2V2 (ubiquitin conjugating enzyme E2 V2)
- ZNF33A (zinc finger protein 33A)
- CLSPN (claspin)
- MXI1 (MAX interactor 1, dimerization protein)
- NME1-NME2 (NME1-NME2 readthrough)
- VBP1 (VHL binding protein 1)
- SYCP2 (synaptonemal complex protein 2)
- RRM2 (ribonucleotide reductase regulatory subunit M2)
- ERCC8 (ERCC excision repair 8, CSA ubiquitin ligase complex subunit)
- PHTF2 (putative homeodomain transcription factor 2)
- YWHAQ (tyrosine 3-monooxygenase/tryptophan 5-monooxygenase activation protein theta)
- SYPL1 (synaptophysin like 1)
- EIF1AX (eukaryotic translation initiation factor 1A X-linked)
- SS18 (SS18 subunit of BAF chromatin remodeling complex)
- XPNPEP1 (X-prolyl aminopeptidase 1)
- PCLAF (PCNA clamp associated factor)
- PSMB1 (proteasome 20S subunit beta 1)
- DMAC1 (distal membrane arm assembly component 1)

Set: CA-48-SW47_1uM
Dose=1uM, Histamine H3 Receptor Inverse Agonists;Histamine H3 Receptor Antagonists targeting HRH3 (Novartis, 5450)
Link: https://pubchem.ncbi.nlm.nih.gov/compound/5450
